Gene set: LJP005 BT20 3H-GDC-0980-10
Species: Homo sapiens
Database: Enrichr library LINCS L1000 Chem Pert
Set type: genes differentially expressed after treatment with a drug or compound
Resource: https://clue.io/

Up-regulated or higher (24):
- ADAMTS5 (ADAM metallopeptidase with thrombospondin type 1 motif 5)
- ARID5B (AT-rich interaction domain 5B)
- CBLB (Cbl proto-oncogene B)
- CCNG2 (cyclin G2)
- CDKN1B (cyclin dependent kinase inhibitor 1B)
- COL3A1 (collagen type III alpha 1 chain)
- DEPP1 (DEPP autophagy regulator 1)
- ERBB3 (erb-b2 receptor tyrosine kinase 3)
- FAXDC2 (fatty acid hydroxylase domain containing 2)
- GLUL (glutamate-ammonia ligase)
- HMGCS2 (3-hydroxy-3-methylglutaryl-CoA synthase 2)
- KDM5A (lysine demethylase 5A)
- KRT23 (keratin 23)
- MT1E (metallothionein 1E)
- MTUS1 (microtubule associated scaffold protein 1)
- MYO6 (myosin VI)
- PDLIM5 (PDZ and LIM domain 5)
- PTN (pleiotrophin)
- SELENOP (selenoprotein P)
- SERPING1 (serpin family G member 1)
- SYNM (synemin)
- TLE1 (TLE family member 1, transcriptional corepressor)
- WNK1 (WNK lysine deficient protein kinase 1)
- ZNF91 (zinc finger protein 91)

Down-regulated or lower (23):
CCND1 GPRC5A CYP1B1 EGR2 MAT2A EPHA2 G0S2 CAPN2 TFPI2 FOSL1 IER3 MYC DUSP4 PNP SLCO4A1 GEM CEACAM6 SFTPC MFAP4 CIAPIN1 NELL2 HBB TBC1D9B
